Set: nitrofurantoin-4697
Species: Homo sapiens
Database: Harmonizome dataset CMAP Signatures of Differentially Expressed Genes for Small Molecules
Set type: small molecule perturbation
Association: gene-small molecule associations by differential expression of gene following small molecule perturbation
Measurement: gene expression by microarray

Increased expression (99):
GNRHR PSCA NFATC1 NME5 HSPG2 ARL2BP HFE ZFTRAF1 RIN3 SLC7A8 DNAJA4 RAB6B NFKBIL1 MNDA LZTS3 DFFB CCDC121 GHRHR PAWR PATZ1 TAPBP RS1 QSER1 CD248 MTHFR
BTG2 FGD1 BLZF1 VWA5A SCRN3 PCDHGB5 AK1 KLF2 TFF2 LPIN1 NCOA2 GID4 BTF3P11 MCTP2 FANCA HOXA1 OSGIN2 HCN2 EVA1B IL23A LIG4 H3C6 BCL2A1 BRINP2 PBXIP1
CREM RBBP9 CD34 IFI6 CAMK1D FAABTP H2BC4 SCAND2P INTS15 PLAC1 GFI1 ZFP64 C1orf105 KRT17 FRZB EXPH5 MMP17 CLBA1 CCT6B GNPTAB COBLL1 MICAL1 GALC IL5RA ETV6
SH3BP1 AJAP1 KCNJ3 YIF1B FMOD QKI LTBP4 PLVAP FBLN1 EMC1 MMP3 JMJD4 ACRV1 SFI1 FSCN1 LRP12 CD58 ING4 RBFOX1 PARD6B ETAA1 FCGBP CDC25C PHLPP2

Decreased expression (94):
QPCT NCAM2 USP20 SLC26A6 RPAP2 NAA80 MAB21L4 SLC12A8 BCAS1 DTX2 MYLK SPINK5 XRCC2 PDE12 SLIT2 HPN STEAP4 RNF208 TH THBS3 IFT56 PCOTH LRCH1 TMEM120B ZNF696
PITX2 PTPRCAP FLJ21369 TUBA3D SCAMP4 PDE6B PGP RELB IMPDH1 ZNF862 DCAF13 MAP3K1 FGF23 NHERF2 FLCN VIPR1 PKD1L1-AS1 CD79B TICAM1 CORT VPS50 UNC93B1 WDR76 CAPN5 TET3
ITGA3 SP1 ZNF747 TEP1 DYSF TNFSF9 FANCC MUC3B GAMT UBQLN4 TNS2 PIM2 TUBB2B POLR1G MFAP2 NDST2 KDM8 MYO1F ERCC4 ZNF675 CDHR2 ARC STAG3L4 ABL2 CYP4F11
GEMIN8 NAG18 POM121 NEUROD1 SREK1IP1 TPRA1 SPRYD7 KRT31 DSCAM PLAT RPAP1 POMT2 N4BP3 PPP2R5B SAA3P TIGD6 CLCN6 DUSP8 LINC03124
